Organism: Homo sapiens
Source: Enrichr library SysMyo Muscle Gene Sets
Set type: genes differentially expressed in disease samples or models against controls
Resource: http://sys-myo.rhcloud.com/

Up-regulated or higher (48):
SLC2A3, OTUD1, CD83, ATF3, CEBPD, CCL8, CCL2, CTD-3252C9.4, PLK3, MYC, CCL4, JUNB, CEBPB, CCN1, CDKN1A, RRAD, PMAIP1, HES1, EGR1, SERTAD1, ZFP36, IL6, ADAMTS1, NR4A1, APOLD1,
SRGN, MSX1, CXCL8, FOS, NFKBIA, EGR3, CSRNP1, ZBTB21, ID3, S100A8, IER2, CH25H, DUSP2, BHLHE40, ZNF331, CXCR4, EGR2, MAFF, NR4A2, STC1, SOX17, SGK1, CXCL3

Gene set: MGS431 Human heart ischemic cardio on pump post op v pre-op GSE12486
Study: GSE12486
